Organism: Homo sapiens
Source: Harmonizome dataset LINCS L1000 CMAP Chemical Perturbation Consensus Signatures
Set type: small molecule perturbation
Association: gene-small molecule associations by differential expression of gene following small molecule perturbation
Measurement: gene expression by L1000 assay

Increased expression (1):
- TFAP2C (transcription factor AP-2 gamma)

Decreased expression (4):
RPS4Y1, PCNA, HMG20B, CTNND1

Gene list: chlordane
A cyclodiene organochlorine insecticide that has formula C10H6Cl8. (Chemical Entities of Biological Interest Ontology, CHEBI_34623)
